Gene list: CPC006 HA1E 24H-bms 299897-10.0
Species: Homo sapiens
Database: Enrichr library LINCS L1000 Chem Pert
Set type: genes differentially expressed after treatment with a drug or compound
Resource: https://clue.io/

Up-regulated or higher (46):
AHCYL2, ALDOB, AOX1, AP2B1, ARL2BP, ATN1, BAZ2A, BCKDHB, BICD2, CCDC144A, CDH3, CERK, CHAC1, EPS8, ETF1, EXT1, FERMT2, FOXM1, GCLC, GYG2, HNRNPH2, HUNK, HUS1, IDH3G, INTS9,
ITGB3, KERA, LIMCH1, NCR1, NPBWR2, NR2F6, OR7A5, PGAM1, PMP22, PMPCA, PNLIPRP2, POLR2I, PRY, PSG3, PTMA, S100A13, SIGLEC8, SPICE1, ST3GAL6, TG, TNFAIP8

Down-regulated or lower (21):
APC2, ARL2BP, ATP2A3, CASKIN2, CBFA2T2, CD7, CLTA, COPS7B, COPS8, CREM, DPT, EBF2, ERAL1, FLJ42627, FNDC4, INPP1, KLHL26, PRB1, SIRT3, TSKU, ZC3H7B
